Organism: Homo sapiens
Source: Harmonizome dataset Tahoe Therapeutics Tahoe 100M Perturbation Atlas
Set type: drug perturbation
Association: gene-drug perturbation associations by differential expression of gene following drug perturbation
Measurement: gene expression by RNA-seq

Increased expression (100):
- FTH1 (ferritin heavy chain 1)
- FAM13A (family with sequence similarity 13 member A)
- SPAG9 (sperm associated antigen 9)
- FHIP1A (FHF complex subunit HOOK interacting protein 1A)
- CCNL1 (cyclin L1)
- EEF1G (eukaryotic translation elongation factor 1 gamma)
- TMEM165 (transmembrane protein 165)
- RICTOR (RPTOR independent companion of MTOR complex 2)
- RBPJ (recombination signal binding protein for immunoglobulin kappa J region)
- ARRDC3 (arrestin domain containing 3)
- NGLY1 (N-glycanase 1)
- KCMF1 (potassium channel modulatory factor 1)
- CYP24A1 (cytochrome P450 family 24 subfamily A member 1)
- NUFIP2 (nuclear FMR1 interacting protein 2)
- NAMPT (nicotinamide phosphoribosyltransferase)
- PHLDA1 (pleckstrin homology like domain family A member 1)
- CAMTA1 (calmodulin binding transcription activator 1)
- RNF19A (ring finger protein 19A, RBR E3 ubiquitin protein ligase)
- ATP13A3 (ATPase 13A3)
- DDX17 (DEAD-box helicase 17)
- HELZ (helicase with zinc finger)
- SREBF2 (sterol regulatory element binding transcription factor 2)
- BIRC6 (baculoviral IAP repeat containing 6)
- PTPN12 (protein tyrosine phosphatase non-receptor type 12)
- SRP54 (signal recognition particle 54)
- CYLD (CYLD lysine 63 deubiquitinase)
- AGO2 (argonaute RISC catalytic component 2)
- ROBO1 (roundabout guidance receptor 1)
- NPTN (neuroplastin)
- P4HB (prolyl 4-hydroxylase subunit beta)
- SMURF1 (SMAD specific E3 ubiquitin protein ligase 1)
- SCD (stearoyl-CoA desaturase)
- CES1 (carboxylesterase 1)
- SMG1 (SMG1 nonsense mediated mRNA decay associated PI3K related kinase)
- ARGLU1 (arginine and glutamate rich 1)
- KDM6A (lysine demethylase 6A)
- RAB7A (RAB7A, member RAS oncogene family)
- GNPDA1 (glucosamine-6-phosphate deaminase 1)
- ANKRD10 (ankyrin repeat domain 10)
- MARF1 (meiosis regulator and mRNA stability factor 1)
- C1D (C1D nuclear receptor corepressor)
- CNOT1 (CCR4-NOT transcription complex subunit 1)
- SLMAP (sarcolemma associated protein)
- H1-0 (H1.0 linker histone)
- MKI67 (marker of proliferation Ki-67)
- RNMT (RNA guanine-7 methyltransferase)
- BHLHE40 (basic helix-loop-helix family member e40)
- UVRAG (UV radiation resistance associated)
- WASF2 (WASP family member 2)
- PPP1R15B (protein phosphatase 1 regulatory subunit 15B)
- UBA6 (ubiquitin like modifier activating enzyme 6)
- ADAM17 (ADAM metallopeptidase domain 17)
- FNIP1 (folliculin interacting protein 1)
- CPEB2 (cytoplasmic polyadenylation element binding protein 2)
- HNRNPU (heterogeneous nuclear ribonucleoprotein U)
- EGR1 (early growth response 1)
- YEATS2 (YEATS domain containing 2)
- USP9X (ubiquitin specific peptidase 9 X-linked)
- YTHDC1 (YTH N6-methyladenosine RNA binding protein C1)
- KMT2D (lysine methyltransferase 2D)
- KDM6B (lysine demethylase 6B)
- SLC5A3 (solute carrier family 5 member 3)
- SOD2 (superoxide dismutase 2)
- REL (REL proto-oncogene, NF-kB subunit)
- CRKL (CRK like proto-oncogene, adaptor protein)
- ATXN2L (ataxin 2 like)
- ZBTB10 (zinc finger and BTB domain containing 10)
- ANKRD37 (ankyrin repeat domain 37)
- RAB1A (RAB1A, member RAS oncogene family)
- HMGCS1 (3-hydroxy-3-methylglutaryl-CoA synthase 1)
- PUM2 (pumilio RNA binding family member 2)
- NUP58 (nucleoporin 58)
- ARID2 (AT-rich interaction domain 2)
- OGA (O-GlcNAcase)
- PAPOLA (poly(A) polymerase alpha)
- ARL8B (ARF like GTPase 8B)
- UBR4 (ubiquitin protein ligase E3 component n-recognin 4)
- LRCH3 (leucine rich repeats and calponin homology domain containing 3)
- ZBTB25 (zinc finger and BTB domain containing 25)
- HOOK2 (hook microtubule tethering protein 2)
- ECT2 (epithelial cell transforming 2)
- MIMS1 (mitochondrial inner membrane structural 1)
- MON2 (MON2 regulator of endosome-to-Golgi trafficking)
- RNF145 (ring finger protein 145)
- UBE2D3 (ubiquitin conjugating enzyme E2 D3)
- DYRK1A (dual specificity tyrosine phosphorylation regulated kinase 1A)
- KANSL1 (KAT8 regulatory NSL complex subunit 1)
- HIVEP2 (HIVEP zinc finger 2)
- NCKAP1 (NCK associated protein 1)
- QKI (QKI, KH domain containing RNA binding)
- SEC23B (SEC23 homolog B, COPII component)
- CITED2 (Cbp/p300 interacting transactivator with ED-rich tail 2)
- EGLN3 (egl-9 family hypoxia inducible factor 3)
- RPS6KA3 (ribosomal protein S6 kinase A3)
- MIS18BP1 (MIS18 binding protein 1)
- PHC3 (polyhomeotic homolog 3)
- EP300 (EP300 lysine acetyltransferase)
- PER1 (period circadian regulator 1)
- PPP3R1 (protein phosphatase 3 regulatory subunit B, alpha)
- UBE2O (ubiquitin conjugating enzyme E2 O)

Decreased expression (100):
- TMSB10 (thymosin beta 10)
- TXNRD1 (thioredoxin reductase 1)
- ASPH (aspartate beta-hydroxylase)
- THSD4 (thrombospondin type 1 domain containing 4)
- FTL (ferritin light chain)
- EGFR (epidermal growth factor receptor)
- MT2A (metallothionein 2A)
- CXCL8 (C-X-C motif chemokine ligand 8)
- HSP90AA1 (heat shock protein 90 alpha family class A member 1)
- CEACAM6 (CEA cell adhesion molecule 6)
- HSP90B1 (heat shock protein 90 beta family member 1)
- CAV1 (caveolin 1)
- RPS3 (ribosomal protein S3)
- PTMA (prothymosin alpha)
- CST3 (cystatin C)
- S100A10 (S100 calcium binding protein A10)
- GAPDH (glyceraldehyde-3-phosphate dehydrogenase)
- LAMC2 (laminin subunit gamma 2)
- HSPA5 (heat shock protein family A (Hsp70) member 5)
- ENO1 (enolase 1)
- ITGB1 (integrin subunit beta 1)
- GRAMD1B (GRAM domain containing 1B)
- MYOF (myoferlin)
- RPL31 (ribosomal protein L31)
- IGFBP5 (insulin like growth factor binding protein 5)
- RPLP1 (ribosomal protein lateral stalk subunit P1)
- KRT18 (keratin 18)
- RPS24 (ribosomal protein S24)
- CALM1 (calmodulin 1)
- HSP90AB1 (heat shock protein 90 alpha family class B member 1)
- CEACAM5 (CEA cell adhesion molecule 5)
- KRT7 (keratin 7)
- PDLIM5 (PDZ and LIM domain 5)
- CCND1 (cyclin D1)
- PTPRM (protein tyrosine phosphatase receptor type M)
- RPL37A (ribosomal protein L37a)
- STAT1 (signal transducer and activator of transcription 1)
- AHNAK (AHNAK nucleoprotein)
- PDE4D (phosphodiesterase 4D)
- RPS12 (ribosomal protein S12)
- RPS8 (ribosomal protein S8)
- LMO7 (LIM domain 7)
- SCEL (sciellin)
- TPT1 (tumor protein, translationally-controlled 1)
- STC1 (stanniocalcin 1)
- ACTG1 (actin gamma 1)
- BZW1 (basic leucine zipper and W2 domains 1)
- EIF1 (eukaryotic translation initiation factor 1)
- RPL19 (ribosomal protein L19)
- TPM4 (tropomyosin 4)
- SLC7A11 (solute carrier family 7 member 11)
- YWHAB (tyrosine 3-monooxygenase/tryptophan 5-monooxygenase activation protein beta)
- TES (testin LIM domain protein)
- RPS27A (ribosomal protein S27a)
- AKAP12 (A-kinase anchoring protein 12)
- AREG (amphiregulin)
- RPS17 (ribosomal protein S17)
- CANX (calnexin)
- IER3 (immediate early response 3)
- AGAP1 (ArfGAP with GTPase domain, ankyrin repeat and PH domain 1)
- EIF2AK2 (eukaryotic translation initiation factor 2 alpha kinase 2)
- COXFA4L3 (cytochrome c oxidase associated subunit FA4L3)
- IMMP2L (inner mitochondrial membrane peptidase subunit 2)
- PITPNC1 (phosphatidylinositol transfer protein cytoplasmic 1)
- RPS25 (ribosomal protein S25)
- KCNMA1 (potassium calcium-activated channel subfamily M alpha 1)
- ATP1B1 (ATPase Na+/K+ transporting subunit beta 1)
- LAMA4 (laminin subunit alpha 4)
- SLTM (SAFB like transcription modulator)
- RPL12 (ribosomal protein L12)
- EIF4G3 (eukaryotic translation initiation factor 4 gamma 3)
- ITGA2 (integrin subunit alpha 2)
- IFI6 (interferon alpha inducible protein 6)
- SMYD3 (SET and MYND domain containing 3)
- LDHA (lactate dehydrogenase A)
- KRT8 (keratin 8)
- GOLGB1 (golgin B1)
- PHLDB2 (pleckstrin homology like domain family B member 2)
- RPL11 (ribosomal protein L11)
- YWHAZ (tyrosine 3-monooxygenase/tryptophan 5-monooxygenase activation protein zeta)
- CDCP1 (CUB domain containing protein 1)
- CUX1 (cut like homeobox 1)
- AKR1C1 (aldo-keto reductase family 1 member C1)
- MKNK2 (MAPK interacting serine/threonine kinase 2)
- MYL12A (myosin light chain 12A)
- RPS23 (ribosomal protein S23)
- LPP (LIM domain containing preferred translocation partner in lipoma)
- ZSWIM6 (zinc finger SWIM-type containing 6)
- RPL5 (ribosomal protein L5)
- HERC4 (HECT and RLD domain containing E3 ubiquitin protein ligase 4)
- EHBP1 (EH domain binding protein 1)
- RPS6 (ribosomal protein S6)
- RIMS2 (regulating synaptic membrane exocytosis 2)
- PARP14 (poly(ADP-ribose) polymerase family member 14)
- RPL35A (ribosomal protein L35a)
- RAB10 (RAB10, member RAS oncogene family)
- MAML3 (mastermind like transcriptional coactivator 3)
- PRDX1 (peroxiredoxin 1)
- ANXA2 (annexin A2)
- FOXP1 (forkhead box P1)

Gene list: Pimozide_NCI-H1573
Pimozide perturbation in NCI-H1573 cell line (Tahoe Therapeutics)
